Organism: Homo sapiens
Source: Enrichr library LINCS L1000 Chem Pert
Set type: genes differentially expressed after treatment with a drug or compound
Resource: https://clue.io/

Up-regulated or higher (36):
ACTG1, ADH5, ANKRA2, ANO10, APC2, APOE, ARHGEF3, ATP2B1, BATF, BIRC2, BSPRY, CCL19, CDC40, CEP85, CHMP1B, CNPY2, DSG2, EDDM3B, EPS8L2, ERAL1, FAM149B1, GHR, GTF2H3, HEXIM1, HLF,
HLTF, HOMER2, NAXD, NFATC3, NKAPD1, NOTCH1, PTK2B, SH3BP5, SLC2A6, TLCD3A, VAV3

Down-regulated or lower (14):
APOOL, ASB1, BCLAF1, CHIC2, DAXX, EGFR, GNL3L, HROB, LSR, MFNG, MYL9, OXCT1, PRUNE1, RPN1

Gene list: CPC006 HT29 6H-arp 101-10.0
